Organism: Homo sapiens
Source: Harmonizome dataset LINCS L1000 CMAP Signatures of Differentially Expressed Genes for Small Molecules
Set type: small molecule perturbation
Association: gene-small molecule associations by differential expression of gene following small molecule perturbation
Measurement: gene expression by L1000 assay

Increased expression (54):
NAMPT, KANK1, LTA4H, CAPG, NYNRIN, S100P, CP, CPS1, SEMA4D, PAPOLA, CKAP4, MUC5B, MUC4, MAPKAPK5, SAT1, ACTN1, DENND2B, SORBS1, DUSP5, AMIGO2, ALDH3A2, ENO2, CRYAB, ALOX5AP, NEBL,
1060P11.3, IER3, SLC38A1, MTMR11, CDH2, MTA1, CBS, CEACAM6, SIK1, PLCB4, ATP6V1D, EIF1AY, CD47, SFN, RRBP1, S100A9, CLU, FLOT1, OXTR, TM7SF2, ALDH1A2, DIXDC1, LAPTM4B, SRC, PLBD1,
SPRED2, BASP1, TRIP6, IRS1

Decreased expression (39):
- RTN1 (reticulon 1)
- IL13RA2 (interleukin 13 receptor subunit alpha 2)
- GALNT3 (polypeptide N-acetylgalactosaminyltransferase 3)
- ARL6IP1 (ARL6 interacting reticulophagy regulator 1)
- PTGDS (prostaglandin D2 synthase)
- GNG11 (G protein subunit gamma 11)
- EPHA3 (EPH receptor A3)
- SLC4A4 (solute carrier family 4 member 4)
- ATF5 (activating transcription factor 5)
- GREM1 (gremlin 1, DAN family BMP antagonist)
- PTX3 (pentraxin 3)
- ANXA10 (annexin A10)
- PRDX2 (peroxiredoxin 2)
- IGFBP7 (insulin like growth factor binding protein 7)
- GPM6B (glycoprotein M6B)
- PPP3CA (protein phosphatase 3 catalytic subunit alpha)
- EVI2A (ecotropic viral integration site 2A)
- BGN (biglycan)
- SNAI2 (snail family transcriptional repressor 2)
- TMEM47 (transmembrane protein 47)
- DPP4 (dipeptidyl peptidase 4)
- TAC1 (tachykinin precursor 1)
- CD40 (CD40 molecule)
- CXCL12 (C-X-C motif chemokine ligand 12)
- ZFP36L2 (ZFP36 like 2 zinc finger CCCH-type)
- ITGBL1 (integrin subunit beta like 1)
- FGFR2 (fibroblast growth factor receptor 2)
- FRZB (frizzled related protein)
- NTRK2 (neurotrophic receptor tyrosine kinase 2)
- MAN1A1 (mannosidase alpha class 1A member 1)
- STAT1 (signal transducer and activator of transcription 1)
- ADD3 (adducin 3)
- NPRL2 (NPR2 like, GATOR1 complex subunit)
- SPINK1 (serine peptidase inhibitor Kazal type 1)
- DCN (decorin)
- ENPP2 (ectonucleotide pyrophosphatase/phosphodiesterase 2)
- FASTKD5 (FASTK mitochondrial RNA regulator 5)
- ID1 (inhibitor of DNA binding 1)
- RNF128 (ring finger protein 128)

Set: BRD-K18861610_-666_MCF7_6.0_h_10.0_um
